Organism: Homo sapiens
Source: Enrichr library LINCS L1000 Chem Pert
Set type: genes differentially expressed after treatment with a drug or compound
Resource: https://clue.io/

Up-regulated or higher (18):
ALMS1, POLR1HASP, ZNF93, APEH, SPDL1, ARL2BP, ZNRF4, KLK10, NPM1, ZNF84, ZRSR2, PKLR, ZSCAN12, ZP2, PRKCI, ZNHIT1, ZNF839, ZPBP

Down-regulated or lower (17):
- KRT31 (keratin 31)
- DLK2 (delta like non-canonical Notch ligand 2)
- BCAT1 (branched chain amino acid transaminase 1)
- LOC644450
- ACSBG1 (acyl-CoA synthetase bubblegum family member 1)
- ALDH9A1 (aldehyde dehydrogenase 9 family member A1)
- DSG2 (desmoglein 2)
- CCL18 (C-C motif chemokine ligand 18)
- ARL4A (ARF like GTPase 4A)
- CHP2 (calcineurin like EF-hand protein 2)
- HLA-DRA (major histocompatibility complex, class II, DR alpha)
- AGL (amylo-alpha-1,6-glucosidase and 4-alpha-glucanotransferase)
- B4GALT7 (beta-1,4-galactosyltransferase 7)
- ENPP1 (ectonucleotide pyrophosphatase/phosphodiesterase 1)
- HSPA1A (heat shock protein family A (Hsp70) member 1A)
- ZSCAN5A (zinc finger and SCAN domain containing 5A)
- CDC14B (cell division cycle 14B)

Set: CPC005 VCAP 24H-cv 1808-10.0
